Set: Diclofenac
Species: Homo sapiens
Database: Enrichr library LINCS L1000 Chem Pert Consensus Sigs
Set type: genes differentially expressed after treatment with a drug or compound
Resource: https://maayanlab.cloud/sigcom-lincs/#/Download

Up-regulated or higher (249):
A2M, ABCC5, ACOT7, ACSL5, ACTG2, ADCY3, ADGRE5, AKR1B10, AKR7A2, ALDH18A1, ANGPT2, ANKS1A, ANO1, ANPEP, APOLD1, ARL6IP1, ASAP2, ASPH, ATAD2, ATP1A1, BACE1, BRCA1, BST2, C3AR1, CASP7,
CCL18, CCL21, CCNA2, CCNB2, CCNF, CD209, CD36, CD44, CD83, CD93, CD99, CDC20, CDC25B, CDC45, CDCA4, CDCA8, CDKN3, CENPF, CFD, CHN1, CHP2, CKS1B, COL15A1, COL1A2, COL3A1,
COL5A1, COL9A3, COLEC12, CPE, CRABP2, CSRP2, CTSG, CTSK, DAXX, DCT, DEFA5, DEFA6, DHRS2, DHRS9, DKK4, DLD, DMXL2, DNAJA3, DSP, EDNRA, EFNA4, EIF5A, EPCAM, ERLIN1, EXO1,
F13A1, FABP1, FABP4, FABP5, FANCI, FBXL12, FGF1, FOXF1, FUBP1, FZD10, GFOD1, GINS1, GJA1, GK, GMPS, GNG11, GPRC5B, GREM1, GRIA2, GRWD1, GSTM3, GUCY1A1, HAL, HELLS, HEY1,
HLA-DRB1, HNRNPL, HNRNPM, HOPX, HOXB7, HPRT1, HSD17B2, HSPA4, HSPD1, IFI44L, IFI6, IFIT1, IGFBP5, IL17RB, IL1RN, IMPDH2, INHBB, INPP5A, IQGAP2, ISG15, ITGB1BP1, ITPKB, KCNJ2, KDM5D, KIF4A,
KIFC1, KRT23, KRT5, LGALS3BP, LMNA, LMO2, LONP2, LOXL2, LPL, LRFN4, LRRFIP1, LSM5, LSM8, LXN, LY6E, LYST, MAF, MAGEA3, MAGEA6, MAP4K4, MARCKS, MATN2, MDK, MEIS1, MGP,
MIS18A, MMD, MMP11, MRPS16, MTF2, MX1, MX2, MYBL1, NBPF10, NGRN, NME1, NMI, NPTX1, NR2F1, NT5E, NTRK2, NUDC, NUP93, OAS1, OAS3, PCK1, PEX11A, PFKL, PGS1, PLAT,
PLIN1, PLK1, PMEL, PNN, PODXL, PPM1F, PPP3CA, PRAME, PRR11, PSMA7, PSMD10, PTGER2, PTTG1, RAB25, RAMP1, RARRES1, REG1A, REG1B, REG3A, RELN, RFC5, RGS4, RPS4Y1, RRS1, S100A7,
S100A9, SEC23A, SELENOP, SFRP1, SHC1, SLC16A6, SLC25A37, SLC26A2, SLIRP, SNAI2, SNAP25, SNRPD1, SPARC, SPARCL1, SPINK1, SPINK2, SRGN, ST6GALNAC2, STAP2, STK10, STT3A, TCFL5, TENT5A, THY1, TIMM9,
TKT, TLR4, TMEM260, TPX2, TRAM2, TREM1, TSPAN5, TYMS, TYR, TYRP1, UBE2C, UBQLN2, USP18, USP7, UTP14A, VDAC1, WDR3, XAF1, XPNPEP1, ZIC1, ZNF160, ZNF395, ZNF721, ZWINT

Down-regulated or lower (247):
HLA-DQA1, ATP6V1D, TSPAN1, SLC17A3, CCN5, GPX3, PDZK1, ZNF140, MMP10, BAD, STK38L, TSPAN13, KLK11, TGM2, CA3, TNFSF10, ATF3, ARMCX2, FLRT3, AKAP7, PAK1, CASP10, SCNN1A, SLC34A2, ANXA3,
DIXDC1, RBM3, SERPING1, KRT7, TTC39A, RETREG1, GSTT1, FHL1, ACTC1, ELOVL4, AKR1C3, MMP7, AGR2, CAPNS1, CDC34, SSBP2, RAD17, EIF5, NSDHL, SERPINB1, PERP, TMEM176B, AMACR, DOK5, EPS8L2,
ACTB, VAMP8, DNAJB9, CDK14, CCNG2, ZBTB18, YPEL5, CERS6, HSD17B6, FABP7, ASS1, HSPB3, HTRA1, CST3, NR1H2, FBLN5, FAM117A, TTN, RRAS, AOC1, PTGIS, EFEMP1, CLIC5, CD38, EIF2AK1,
ADGRG6, P3H2, BIN1, PNKP, GALC, FCER1A, SLC1A1, CKB, GRB14, DAPK1, HSPB8, RHOB, EDEM1, SMAD7, CD70, FXYD2, NAPA, SCGB1A1, CDKN1A, SNCA, ZBED2, TAX1BP3, NMRK1, UCHL1, COMP,
OPTN, LTF, OAZ1, CLIP3, TXNDC9, FMO3, SPON1, HMGCS1, TNIP1, CKM, DYNLT3, GSTP1, ASL, RBM47, IL32, TIAM1, IL13RA2, NDFIP1, NR0B1, PPP1R15A, PYROXD1, GADD45A, NEBL, GAPDH, IL15,
RASGRP1, RRAS2, NNMT, SNX7, TRAPPC3, HDAC9, CDC37L1, SORBS2, NUDT4, PON3, CHI3L1, DCAF6, CAPG, ME1, RBPMS, CTH, ST6GALNAC5, HSD17B12, WFDC2, CD55, SERPINE2, IL2RG, TENM1, ANOS1, MAPKAPK2,
ABHD4, CXCL13, PPP1R3C, LTBP2, HSPB7, MUC5B, CCR2, OSBPL10, FEZ1, CRYAB, GLS, RTN1, NDNF, BPGM, FIS1, LACTB2, TPD52L1, NUP58, AGTPBP1, AMOTL2, BTG2, ANXA1, CXCL9, BMP6, NPTX2,
CYB5R1, CHRDL1, NUCB1, NEU1, PLAC8, CYCS, SIK1, RAB33B, TMEM41B, PAWR, ANXA2, GAS6, MYBPC1, ACTA1, SLC3A1, LMCD1, PHLDA2, SNX24, IL33R, C1GALT1, CUX2, ALDH2, ATF4, MEOX2, BIRC3,
LGALS8, RND3, PHYH, HTATIP2, TMEM176A, CCDC92, MT1M, MYL6B, ISCU, CHAC1, DPP4, BGN, PRKD1, KLHL41, EIF2AK3, SMPDL3A, ST6GAL1, XYLT1, NLGN4X, CDH13, SOD2, ID4, DCK, PSAP, KRCC1,
KAZN, FOLR1, CERS2, ETNK1, ITGBL1, PDZK1IP1, TIMP1, TSPAN6, COL9A2, CLIC3, CITED2, TMSB15A, MICU2, ASNS, NEFH, ANKRD10, TMOD3, TNNC1, GLRX, ALDH1A1, MYO6, DEPTOR
